Set: CPC017 HT29 6H-emetine-10.0
Species: Homo sapiens
Database: Enrichr library LINCS L1000 Chem Pert
Set type: genes differentially expressed after treatment with a drug or compound
Resource: https://clue.io/

Up-regulated or higher (79):
AASS, ADA, ADAMTS7, ADRA1A, AMDHD2, ANKRD10, ATAD3A, ATXN2L, AURKA, B4GALT1, C11orf71, C1orf116, CALU, CAT, CCDC59, CCL25, CCND2, CCR2, CEP104, CHD8, CLN8, CTRB2, CYP46A1, DHRS12, DNAAF2,
DR1, EI24, ELF5, EPB41L2, EPHA3, FAM149B1, FAM174C, FGF13, FGF6, FRY, GABBR2, GARRE1, GIN1, GJA9, GLRA3, GPR107, H2BC4, H4C5, HDAC6, HDC, HINT1, HNF4G, HOMER2, HTATSF1, IKBKB,
IL13RA1, INKA2, IPO13, KDM5B, KIF5C, NFIB, NR1H2, NUS1P3, ODR4, OXSR1, P4HA2, PRCP, PRKAR1B, PSMA7, PWP1, RAB3GAP2, RAD50, RASA1, RECK, SYK, SYNE2, TCF3, TLCD3A, TMCO1, TP53BP1,
TRIM13, UBQLN2, UTP14A, XPNPEP1

Down-regulated or lower (68):
ACAA1, AMPH, ATP6V0A1, CADM4, CALR, CASK, CBFA2T2, CCN1, CDHR1, CENPC, CLEC10A, CLTCL1, CNTNAP1, CRK, CRY2, CRYBB1, CTNNA1, CTSD, CUL9, DFFB, DIAPH1, DKFZP547G183, DNAJB1, DNMT1, EDA2R,
EEF1A1, EEF1D, EFNB1, EML3, EZR, FRS2, GABRR2, GTF2IRD1, GTF3A, HEPH, HEXB, HFE, HUS1, ILRUN, INF2, LDAH, MACF1, MELK, MIR9-1HG, NAV2, NCAPD2, NGRN, NPEPL1, P2RY2, PDLIM1,
PKLR, PPP1R14B, REEP4, RPA1, RPL39L, RREB1, SMNDC1, SOX11, SPINK2, STAT5B, STX4, TIMM17B, TNIP1, TSPAN4, VCAN, WDTC1, WNT7A, WSB2
